Organism: Homo sapiens
Source: Harmonizome dataset CM4AI KOLF21J CRISPRi Gene Perturbation Atlas
Set type: gene perturbation
Association: gene-gene perturbation associations by differential expression of gene A following perturbation of gene B
Measurement: gene expression by RNA-seq

Increased expression (271):
ALOX15, ARHGAP36, FAM90A1, FCRL5, SLC23A3, ADGB, NRROS, ABCG5, SHISA7, LCN12, DPPA3, DLL4, HBA1, GJB4, CDKN2B, SPINK6, TNFRSF6B, MUC1, PRODH2, SOX18, GLYAT, HORMAD1, HYAL4, TOMM20L, CASP4,
GRXCR2, S100A1, WNT8A, RHOJ, RDH16, MNX1, OR6B1, NPC1L1, IRX3, ICAM4, ICAM5, ASCL1, POPDC2, TMEM215, SMCO3, WAS, RNASEL, MUC20, TREML1, HLA-DRB5, B3GNT3, GALR3, CSNK2A3, PRDM1, PNLDC1,
SLC10A5, STAP1, RNASE6, TAS2R46, WDR87, SPATA31G1, IGSF22, PROZ, NHLH1, OR52E4, UGT2B7, FAM228A, GATA6, LEKR1, SMCP, DLK2, WDR93, ADRB3, PROX2, SCEL, SPMAP2L, SPATA31H1, FAM237A, SPMIP3, RHEX,
CFAP73, CFAP157, PCARE, HTD2, UNC93A, CAPN9, MOV10L1, WNT9B, P2RY6, TAS2R5, LOC107986837, WEE2, NTRK1, IL4I1, ZACN, SRMS, PDE6A, ASB15, MAP3K7CL, TBX22, ELAVL4, DNAI2, LRRC72, ATP2B3, CHTOP,
SH3TC2, MEOX2, OR7C1, CYP2F1, NXPE1, PTPRH, PRB2, CAPN14, SLC5A9, KRT3, CDH15, CDH10, CLEC4C, MAB21L1, GABRR2, FAM209A, TTC9B, DRD5, NUPR1, LMOD2, TAF7L, CPA2, SLC6A13, SLC13A2, CTAGE15,
VWA7, RSPH10B2, ARR3, CPSF4L, TBC1D10C, GOLGA6B, SPINK9, AKNAD1, CCDC179, MUC17, MUC19, DCT, LEUTX, NKX6-3, SPTA1, SERPINB2, LMX1A, DKK1, GOLGA8M, CFI, NLRP14, LHX9, SOSTDC1, IP6K3, KRT6A,
NRIP2, KLK6, SAMD5, C8G, SLCO2B1, ITGA11, VSTM1, FGR, DMRT3, SV2B, ACKR2, CD8A, NAT16, NCR3LG1, OR14A16, CHRM1, PLA2G4E, CBFA2T3, HSPB9, VTCN1, DMTN, OR2AP1, CALML5, EPO, KMO,
MAPK11, CACNA2D4, ZMYND15, CHP2, TGM7, LST1, CLCNKB, KRTAP10-5, WFIKKN2, KCNH3, GP1BA, SPEF2, PMS2, PACS1, SMARCC2, MAP3K4-AS1, GDAP1L1, IRF4, C5orf58, MBD3, FHIP2B, LSS, NAXD, INTS14, LENG9,
PGF, ZNF804A, OR2AG2, GPR20, SLCO1C1, PCDHGB6, ADORA1, PEBP4, TMX1, RPE, TRHR, PRKAR2B, PCDHB4, GPBP1, RAB11B, CCDC59, PRRC2B, SOS2, PAFAH1B3, ZNF394, HHIPL1, TMLHE, BRD3, COX10, RECQL,
MARCHF7, SLC16A11, TERB1, ANKRD27, CNN3, SLC18A2, CIP2A, C12orf56, RNF220, FRAT2, RACGAP1, MAT1A, PCDH12, ZCCHC4, SLC71A1, LYRM2, WDR75, GNRH1, DENND2B, ADD1, RNASEH2B, THAP5, MSI1, ALDH18A1, ATG4C,
ZNF398, ADCY9, LRP6, SF3B5, ZNF302, SIRT5, PCLO, TLCD4, TNKS, COA3, NTF3, CAV3, AASS, SPHK2, LCOR, WRN, ADGRL3, IFT172, ISG20L2, OGDH, SBNO2

Decreased expression (129):
SYCP1 C3orf80 B3GNT8 PCDHGA11 CD34 LANCL3 TGM2 PARP15 ASAH2 TESK1 SCN3B TSACC SHOX NGFR GABRD LKAAEAR1 SYCE3 CLDN9 ZNF582 NKX3-1 CD7 DNAJC5G RAI2 PLIN4 TNK1
TMEM229B XCL1 OPRL1 TRIM72 BIRC3 IL12RB1 IFIT2 TNS4 FNDC8 EMP1 CCDC163 GIPC3 ENTPD2 ABI3 HES4 SPATC1 GCNT7 LHX2 GABRR1 ZNF653 TUSC2 A4GALT PAIP2B PPP4R3B H2AC16
GNS PDE6G ZFP41 ABCD1 CALCB SCLY SNRPA1 UNK PSD GSTM3 NTNG2 SPRY1 PHF7 ARMCX1 TMEM231 USH2A THOC6 MRPL57 PRR36 SNX33 INTS12 DACT3 ESR1 RASGEF1C IFT70B
PPOX LOC112694756 RSPO2 RASD1 ADAM11 TAB2 PSMG1 ACADVL ZNF658 SGSH FIZ1 CD2AP RPS15A HSPA14 GPRASP3 CTRL FANCG AKR1B1 STRN4 AP3M1 SDC2 CALR TCF15 ULK2 PAQR7
UBXN8 ANAPC5 SUMO1 ARHGEF37 ZNF517 CABYR DYDC2 SLC52A2 ZNF112 HRK JDP2 RPS12 MTM1 TUFT1 LYRM9 CD109 PDE1C RUMY1 RPUSD1 ARL6IP1 EVL ING4 CCDC80 RPS27 SERPINB6
TROAP TPRN EDC3 C14orf119

Gene list: UBA7
ubiquitin-like modifier activating enzyme 7. The modification of proteins with ubiquitin is an important cellular mechanism for targeting abnormal or short-lived proteins for degradation. Ubiquitination involves at least three classes of enzymes: ubiquitin-activating enzymes, or E1s, ubiquitin-conjugating enzymes, or E2s, and ubiquitin-protein ligases, or E3s. This gene encodes a member of the E1 ubiquitin-activating enzyme family. The encoded enzyme is a retinoid target that triggers promyelocytic leukemia (PML)/retinoic acid receptor alpha (RARalpha) degradation and apoptosis in acute promyelocytic leukemia, where it is involved in the conjugation of the ubiquitin-like interferon-stimulated gene 15 protein. [provided by RefSeq, Jul 2008] (NCBI Entrez Gene Database, 7318)
